Gene set: Ndel1 KO mouse GSE35366 sample 1615
Species: Mus musculus
Database: Enrichr library Gene Perturbations from GEO
Study: GSE35366
Set type: genes differentially expressed after knockdown, knockout, mutation or overexpression of the named gene
Resource: http://www.ncbi.nlm.nih.gov/geo/

Up-regulated or higher (329):
0710001D07Rik 1110028F11Rik 1500035N22Rik 1700023H06Rik 2310047K21Rik 2610034E01Rik 2810408M09RIK 2810416G20Rik 2900005I04Rik 2900019E01Rik 3100003M19Rik 3110045C21Rik 3300002A11Rik 3930401B19Rik 4930423K06Rik 4933406P04Rik 5530601H04Rik 6330418B08Rik 6530411M01Rik 6820431F20Rik 9230114K14Rik 9330159M07Rik AA517631 Aard Acat3
Adat2 Adcy8 Adss1 AI413582 Aldh1a1 Amacr Ankrd45 Ano4 Anxa4 Ap4m1 Aph1c Apoe Arl6ip5 As3mt AW552393 B130021B11Rik B430105A11Rik Bambi BB045044 Bbs12 Bcat2 Bdh2 Bmp4 Bmp7 Bpnt1
Brinp3 C130081A10Rik C530005A16Rik C530044C16Rik C80889 C920006O11Rik Cacnb2 Calb2 Calcr Cap2 Capg Casp8 Cbln2 Cbln4 Cd200 Cd209c Cd38 Cd83 Cd99l2 Cdh6 Cep15 Cfap144 Cga Cgref1 Cldn6
Clec11a Clec1b Clpb Cnnm2 Cnpy1 Cntn6 Coch Colec12 Creg2 Crh Crnde Cthrc1 Ctsr Ctxn2 Cyp4f16 D930028M14Rik Dcbld2 Ddc Defa5 Dnaaf10 Dpysl5 Drc1 Dusp26 E130110O22Rik E430024C06RIK
Ebf2 Eif2s3x Ell2 En2 Endod1 Enpep Fam199x Fam241b Fbxl21 Fbxw5 Fcgrt Fgfbp1 Fibcd1 Fos Foxa1 Gabra1 Gabra3 Gabrp Galc Galnt18 Gata3 Gatd1 Gcdh Gdpd3 Ggcx
Glo1 Gm16136 Gm19980 Gm20735 Gm2223 Gm38403 Gm5089 Gm6277 Gpc3 Gpr50 Gprin3 Grm8 H19 H2bc27 H4c2 H4c3 H4c8 Hbb-bh1 Higd1b Hspb1 Icam4 Ifi205 Ifitm10 Igf1 Ints6l
Irx1 Irx2 Irx3 Irx5 Isg15 Islr Kcnmb2 Kctd12b Klhl1 Krt18 Krt19 Krt5 Krt8 Lacc1 Lgals3 Lhx1os Lhx5 Lmnb1 Lmo3 LOC100505027 LOC100505161 LOC552873 Lonrf2 Lrrc3b Lrrc4b
Lrrcc1 Lrrk2 Lum Ly86 Ly96 Mab21l1 Mab21l2 Ebf3 Mfap4 Mlana Mlc1 Mndal Mpzl2 Msantd5f10 Mthfsd Mtrex Mturn Myl2 Nek3 Nkx2-2 Nog Nova1 Nsg2 Ogn Olfml1
Olfml3 Olig1 Oplah Orai3 Mia Otx2 P4ha2 Paip1 Paqr8 Pcdhb10 Pcdhb12 Pcdhb16 Pcdhb17 Pcdhb19 Pcdhb20 Pcdhb21 Pcdhb22 Pcdhb3 Pcdhb7 Pdgfrl Pecam1 Pex19 Pfdn2 Pgbd1 Pierce1
Pigg Pik3ip1 Pipox Pitx2 Pla2g15 Pla2g4e Plekhf2 Plk5 Pmch Pnoc Pof1b Poln Pomc Postn Pou4f1 Pou4f2 Ppp1r3c Prcc Prkg1 Prnd Prph Prss35 Prtn3 Ptgr1 Pwwp4a
Qpct Rbm11 Rbm45 Resp18 Rgs4 Rgs5 Rhbdd1 Rnf38 S100a11 S100a16 S100a6 Samd12 Scg2 Scrg1 Spp1 Shox2 Six6 Slc12a5 Slc16a7 Slc25a18 Slc25a26 Slc2a3 Slc38a4 Slc39a8 Slc41a2
Slc60a2-ps1 Slc66a3 Slc6a4 Slc7a10 Slitrk6 Sncg Snx32 Sox2ot Spx Src Srpx Sstr1 Ssxb1 Syt13 Sytl2 Tac2 Tafa1 Tafa4 Tal1 Tal2 Tapbp Tas1r1 Tcf7l2 Tchhl1 Tekt2
Tfap2b Tfap2d Thnsl1 Tie1 Timp1 Tm4sf5 Tmem117 Tmem132c Tmem169 Tppp3 Tspan15 Tspan17 Txnrd1 Uncx Upk3b Upk3bl Uqcr10 Vav3 Vsig10l Vstm5 Vwc2l Vxn Wasf3 Xist Zfp33b
Zfp551 Zfp882 Zfp941 Zic4

Down-regulated or lower (271):
1500015A07Rik 1700040G22Rik 2010315B03Rik 2210017G18RIK 2310058N22Rik 2610021A01Rik 2810043O03Rik 2900012M01Rik 4732423E21Rik 4732496C06Rik 4832441B07Rik 4833414E09Rik 4833423F13Rik 4930442E04Rik 4930442G15Rik 4930442P07Rik 4930504C09Rik 4930578G10Rik 4933428G20Rik 5033418A18Rik 5330431K02Rik 5430402M21Rik 5930422O12Rik 5930427L02Rik 6430706D22Rik
6720422M22Rik 8030445P17Rik 8430437O03Rik 9230118N17Rik 9430081I23Rik 9530029O12Rik A030001D20Rik A230058F20Rik A230103L15Rik A430088I17Rik A730073F16RIK A730082K24Rik A930007D18Rik A930013F10Rik A930035E12RIK AA415038 Abca4 AI462521 AI506816 Aifm1 Ankrd29 Apol7a AU019157 B130040O20Rik B830008J18RIK
Barx2 Baz1a Bcas2 Bpifb2 C030026M15Rik C130057M05Rik C130068B02Rik C430003N24Rik C430045I18Rik C76472 C76872 C78228 C920008N22Rik Ccne2 Cd74 Cdcp3 Cenpe Cep250 Ces2c Chtf18 Ciart Cks1brt Cldn12 Cox8b D10Bwg1070e
D130084N16Rik D13Ertd212e D17Ertd165e D1Ertd259e D230038C21 D2Ertd93e D3Ertd34e D3Wsu106e D430033H22Rik D4Ertd298e D530037H12Rik Dcst2 Dctn5 Ddx3y Ddx4 Depdc1a Dhfr Dlx2 Dlx6os2 Drgx Dse Dynlt4 E2f7 Ect2 Eif2s3y
Ep300 Epha10 Eppin Esco1 Exosc9 F630007L15Rik Fa2h Fbxo11 Foxg1 Fubp3 Fzd8 Gbx1 Gm13205 Gm15622 Gm15850 GM20034 Gm2606 Gm3892 Gm3893 Gm568 Gm5785 Gm7072 Gm7536 Gm8203 Gm8579
Gm8709 Gm9900 Grik3 Gt(ROSA)26Sor H2-T24 Hormad2 Hoxa3 Hoxa4 Hoxa5 Hoxb3 Hoxb4 Hoxb5 Hoxb5os Hoxb6 Hoxb8 Hoxc4 Hoxc5 Hoxd3 Hsd17b3 Hsf2 Htatip2 Ifi202b Igfals Ighg1 Il20
Impact Insc Insm1 Isy1 Jade3 Kcnk16 Kdm5d Kif26a Kif5b Krtap17-1 Krtap3-1 Laptm4b Lbx1 Lce1i LOC100505062 LOC102635290 LOC552876 LOC552902 LOC552904 LOC552906 LOC553096 Lrch2 Lrif1 Lrrc58 Mansc1
Map10 Mcm4 Mcpt-ps1 Mcub Mex3a Mex3b Mir138-2 Mir1931 Mnd1 Mthfs Myo7a Naf1 Nccrp1 Ndel1 Neb Nhlh1 Ninl Nlrx1 Nr2f1 Nxt2 Opn1mw Or10ad1c Otog Padi6 Pax4
Pkdcc Plekhg6 Plekhn1 Pllp Pmfbp1 Pram1 Prdm6 Psmd6 Pstpip1 Qser1 Rab19 Rasd1 Rbp3 Rbpms2 Rgcc Rhbdf2 Riok3 Rmst Robo2 Rps6-ps2 Rspo1 Scgb1b27 Shisa2 Slc15a2 Slc22a19
Slc25a31 Snhg26 Snhg6 Sos2 Sox2 Sp3os Sp8 Spef1l Spmip7 Sprr2k Sspo St3gal1 Taf9-ps Tbr1 Tet3 Tfap2e Tfg Tlx2 Tmem123 Tmem171 Tmem252 Tmprss3 Tmt1b Traf3ip3 Trpv6
Tsks Ttc34 Ttc36 Ttc39c Uty Vmn2r96 Xlr3b Xlr4c Zc2hc1b Zfp119a Zfp119b Zfp317 Zfp40 Zfp429 Zfp458 Zfp503 Zfp758 Zfp994 Zfy2 Zfyve28 Zscan10
